Isocorydine_NCI-H1573
Homo sapiens, Harmonizome dataset Tahoe Therapeutics Tahoe 100M Perturbation Atlas

Isocorydine perturbation in NCI-H1573 cell line (Tahoe Therapeutics)

Set type: drug perturbation
Association: gene-drug perturbation associations by differential expression of gene following drug perturbation
Measurement: gene expression by RNA-seq

Increased expression (100):
GRAMD1B, LAMA4, ERO1A, CEACAM6, SEMA3C, PITPNC1, FAM13A, GPRC5A, CXCL8, SLTM, ATP11A, THSD4, LANCL2, NAMPT, SMAD3, CYP24A1, SAMD4A, PM20D1, SHANK2, NR3C1, IGFBP3, TMEM45B, GRB10, ELL2, EFNA5,
CEACAM5, CD55, CES1, CEMIP, BLZF1, EGR1, BCAR3, ABL2, LAMC2, NR4A1, STC1, NFKB1, NR4A3, ARRDC3, EXT1, SEMA4B, ERRFI1, SMYD3, TPM3, MACC1, DOCK5, PLEC, LPP, SYAP1, FOXP1,
ZMYND8, LMO7, TANC2, RNF213, LGALS12, CUL4A, SPTBN1, MAML3, RAD51B, NFKBIZ, PHLDB2, NHS, MAP4K4, FTH1, ANKRD11, IMMP2L, SIK3, MYH9, EPAS1, ANK3, RAB27B, BMAL2, YBX3, SAMD12, TNFAIP8,
RALGAPA2, AREG, LAMC1, XDH, MLKL, EYA2, STK24, SQOR, ITPKC, PPP1R15A, KCNK1, EMP1, DOCK1, STC2, TBC1D5, MSN, MCTP1, IGF2, RPL6, PLOD2, NTN4, FOSL1, STAT3, AHNAK2, RTN4

Decreased expression (100):
- TMSB10 (thymosin beta 10)
- EGFR (epidermal growth factor receptor)
- HSP90B1 (heat shock protein 90 beta family member 1)
- PTMA (prothymosin alpha)
- CAV1 (caveolin 1)
- HSPA5 (heat shock protein family A (Hsp70) member 5)
- PKM (pyruvate kinase M1/2)
- FTL (ferritin light chain)
- ASPH (aspartate beta-hydroxylase)
- CAPZA2 (capping actin protein of muscle Z-line subunit alpha 2)
- AKR1C1 (aldo-keto reductase family 1 member C1)
- GAPDH (glyceraldehyde-3-phosphate dehydrogenase)
- RPS24 (ribosomal protein S24)
- ACTG1 (actin gamma 1)
- HERC4 (HECT and RLD domain containing E3 ubiquitin protein ligase 4)
- RPLP1 (ribosomal protein lateral stalk subunit P1)
- INTS6 (integrator complex subunit 6)
- TOP1 (DNA topoisomerase I)
- S100A10 (S100 calcium binding protein A10)
- CST3 (cystatin C)
- TXNRD1 (thioredoxin reductase 1)
- HDLBP (high density lipoprotein binding protein)
- TMEM165 (transmembrane protein 165)
- RPL31 (ribosomal protein L31)
- H1-0 (H1.0 linker histone)
- PDLIM5 (PDZ and LIM domain 5)
- RPS25 (ribosomal protein S25)
- EIF1 (eukaryotic translation initiation factor 1)
- PTGS2 (prostaglandin-endoperoxide synthase 2)
- BZW1 (basic leucine zipper and W2 domains 1)
- RPL34 (ribosomal protein L34)
- KRT18 (keratin 18)
- KRT7 (keratin 7)
- WASF2 (WASP family member 2)
- LOC112694756 (uncharaterized LOC112694756)
- DDX17 (DEAD-box helicase 17)
- HOMER1 (homer scaffold protein 1)
- RPL37A (ribosomal protein L37a)
- ABLIM1 (actin binding LIM protein 1)
- KMT2E (lysine methyltransferase 2E (inactive))
- RPL35A (ribosomal protein L35a)
- GNAS (GNAS complex locus)
- SEC61G (SEC61 translocon subunit gamma)
- ANKRD12 (ankyrin repeat domain 12)
- ATP1B1 (ATPase Na+/K+ transporting subunit beta 1)
- BIRC3 (baculoviral IAP repeat containing 3)
- IGFBP5 (insulin like growth factor binding protein 5)
- RPS27A (ribosomal protein S27a)
- ZC3H11A (zinc finger CCCH-type containing 11A)
- AHNAK (AHNAK nucleoprotein)
- RPS23 (ribosomal protein S23)
- TKT (transketolase)
- PGK1 (phosphoglycerate kinase 1)
- PATJ (PATJ crumbs cell polarity complex component)
- RPLP0 (ribosomal protein lateral stalk subunit P0)
- RPL4 (ribosomal protein L4)
- BRWD1 (bromodomain and WD repeat domain containing 1)
- RPL19 (ribosomal protein L19)
- RPS6 (ribosomal protein S6)
- UBC (ubiquitin C)
- RNF145 (ring finger protein 145)
- RPS3 (ribosomal protein S3)
- CAMTA1 (calmodulin binding transcription activator 1)
- IER3 (immediate early response 3)
- ASH1L (ASH1 like histone lysine methyltransferase)
- RPS17 (ribosomal protein S17)
- HSP90AA1 (heat shock protein 90 alpha family class A member 1)
- S100A6 (S100 calcium binding protein A6)
- SCD (stearoyl-CoA desaturase)
- ARPC2 (actin related protein 2/3 complex subunit 2)
- SPDYA (speedy/RINGO cell cycle regulator family member A)
- RICTOR (RPTOR independent companion of MTOR complex 2)
- BTG1 (BTG anti-proliferation factor 1)
- RPS4X (ribosomal protein S4 X-linked)
- SRRM2 (serine/arginine repetitive matrix 2)
- USP34 (ubiquitin specific peptidase 34)
- FBXO11 (F-box protein 11)
- RPL30 (ribosomal protein L30)
- NFE2L2 (NFE2 like bZIP transcription factor 2)
- NDE1 (nudE neurodevelopment protein 1)
- SETD5 (SET domain containing 5)
- RPS8 (ribosomal protein S8)
- AGR2 (anterior gradient 2, protein disulphide isomerase family member)
- ATF4 (activating transcription factor 4)
- CALM1 (calmodulin 1)
- KCNMA1 (potassium calcium-activated channel subfamily M alpha 1)
- SPIRE1 (spire type actin nucleation factor 1)
- RPL11 (ribosomal protein L11)
- RAB1A (RAB1A, member RAS oncogene family)
- PPP6R3 (protein phosphatase 6 regulatory subunit 3)
- CCNI (cyclin I)
- GSK3B (glycogen synthase kinase 3 beta)
- DSCAM (DS cell adhesion molecule)
- ADAM32 (ADAM metallopeptidase domain 32)
- ZSWIM6 (zinc finger SWIM-type containing 6)
- RPS14 (ribosomal protein S14)
- ANKRD10 (ankyrin repeat domain 10)
- MAP7 (microtubule associated protein 7)
- PRRC2C (proline rich coiled-coil 2C)
- CCT4 (chaperonin containing TCP1 subunit 4)
